# GSE93309_5_v_3_prmt1_mouse

Organism: Mus musculus (genes given as human orthologs)
Source: Harmonizome dataset RummaGEO Gene Perturbation Signatures
Set type: gene perturbation
Association: gene-gene perturbation associations by differential expression of genes across RNA-seq samples from NCBI GEO
Measurement: gene expression by RNA-seq

heavy control strain mix background osteosarcoma age post natal day 299 wild type cells vs heavy prmt1 ko strain mix background osteosarcoma age post natal day 299 / cells (RummaGEO, )

Increased expression (926):
TRIB3, CTDSP2, CD1D, HSD3B7, CCR7, STK4, P4HA2, IQCN, CRYL1, COL4A1, PLEC, VEGFA, MRGPRE, H1-4, TP53I11, TTC39B, IL34, TMEM243, CSF2RB, YPEL5, FLT4, CNDP2, LBP, NCF4, BHLHE41,
RIN1, ZBTB49, BCAM, XKR6, BDKRB1, JMJD1C, YJEFN3, VILL, RSPH6A, C2orf81, GCNT2, SYT13, SH2D6, ACSBG1, HELZ2, PIGW, HSD11B1, FAM228A, PRKDC, PTGIS, FRMD8, SOCS3, SLC49A3, KANSL3, PTGIR,
LRRC74B, PIEZO1, ATP1A3, EFNB3, MMP24, SPTAN1, TCAP, NBAS, WNT7A, PKIG, IL4R, TNIP1, ARMC2, RASGEF1A, PELI3, SDSL, BIRC7, HR, ACY3, SELENOP, PCDH1, STK32A, RUNDC3A, LMTK3, ITGB7,
HRH1, DENND4C, SLC8B1, UBAP1, ZSWIM5, GSAP, HDDC3, RUFY4, SLC13A5, MYO7A, CD151, KRT16, PRPF8, LIPG, HDX, KRABD3, ISG15, NDRG4, SLC68A1, PLXND1, RAP1GAP, SYT12, CYP4B1, PACSIN1, CDK5R1,
PARP10, PSAP, TCTN2, TUG1, SEMA4G, SFRP1, TAP2, ORM1, NEDD4L, SMIM1, PDXK, TGM2, DGLUCY, LAMB1, LAMA5, CRY2, PDGFB, PSME1, MIA3, URB1, GLB1L, MRC2, TNFRSF14, CDS2, GPR146,
PDCD11, SARDH, SCAMP2, GPSM3, APOBEC1, GIGYF2, CACNG7, TINAGL1, MYO9A, KDM3B, TAPBPL, ACVRL1, NMUR1, TCAF2, TEC, UNC13D, HEXA, OBSCN, GPR84, TEX2, NRXN2, RGL1, SLC17A5, NUDT13, GARNL3,
FLT3LG, C20orf144, PGAP3, FBXL16, MFSD11, SNED1, ANKRD33B, CRIP2, ZZEF1, SBNO2, PACS2, GCA, DLG5, MTNR1B, ANPEP, B4GALNT3, YPEL3, IGF2BP1, ZNRF1, DRAXIN, ST3GAL2, GPLD1, GRINA, ZP3, NOL4L,
PDE4A, CHAC1, DIRAS1, DACT2, HIVEP2, TTYH2, DHRS9, ASS1, PDPN, ZBTB40, CYS1, CFAP69, HIPK2, UPK1B, GCH1, AVL9, PROCR, SNCG, PTPN6, AASS, DUSP1, SRGAP3, CGNL1, IGF2R, PI16,
KLF2, NWD1, WDR81, NRBP2, WDR45, PEX11G, ECE1, TMPPE, LIPA, IFI30, ABLIM3, SUSD6, DMKN, MSLN, SLC22A23, PTX3, CTSL, STOM, ABCB8, ESR1, ZKSCAN4, HAVCR2, ARHGEF28, PLAC1, ITPRIP,
PSMB9, PLD2, GM2A, TMC6, NECTIN1, LONRF3, TTC9, GCN1, ASPG, AOX1, SEZ6, CHRNB1, CREBL2, KRT18, CELF4, SERINC3, LUC7L, CHGA, IQGAP2, FBXO34, PNMA8A, SORBS3, RNF207, SQOR, ZBTB4,
PTPRJ, GPR153, CNNM2, RAD9B, DHRS7, ZDHHC2, DTX4, SPEF1, CHKA, TMBIM6, L1CAM, KCNH2, SGSM1, ACOX1, TLE3, BMP6, REXO2, NDST4, PNKD, LRP1, PPFIA3, ANKRD11, CSDC2, MFAP5, GFRA1,
TANC2, DES, SULF1, DUSP4, HSPG2, IZUMO4, MMP25, MMP9, KIF5A, NFRKB, FLNC, SEMA6C, ZNF462, CCDC136, NID1, POLR2A, FCGRT, SLC12A4, LAYN, SGCG, EDA, TAF8, STMN4, ERFE, PHLDB2,
PPP1R15A, ECM1, FLNB, HID1, GTF2IRD1, BDKRB2, APOBEC2, SLC25A45, DNMBP, KRT17, MITF, TTBK2, DECR2, RUFY2, PTGER1, MEF2B, ATP13A2, DMPK, TRRAP, AFAP1L1, CPT1A, RET, LPAR2, PPP2R3A, DENND2C,
SLC18A1, CCDC106, SSC5D, ATP2B4, JSRP1, SAXO5, FAM117A, OMP, GLRX, EPPK1, ZSCAN20, RTN4RL2, IFIT2, MTMR3, SORD, GLA, ABHD3, CERS4, MISP3, SLC38A7, INPP5J, IDNK, MYH7B, TFRC, ENTPD2,
WDTC1, AGT, FAT2, SAMD9L, RNASE10, ABR, DUSP8, LRP2, ANAPC2, SMIM10L2A, ITPR3, SLC43A3, GPR107, PNPLA6, SLC66A1, ITM2C, CREB3, CCDC92B, NECTIN2, AHNAK, MMP11, NRP1, DLL1, ARVCF, LYRM9,
HACL2, ERMAP, CEP162, INF2, MYH9, SETD2, CD38, NR2C1, ABCC3, GABRE, HFE, CDK20, AMPD3, PAMR1, CLSTN3, ADSS1, AMT, ZFHX2, TOB1, SZT2, FBLN2, SYNJ2, PLA1A, DHH, KRT10,
SLC22A15, TRIM8, TGIF1, TCIRG1, RHCE, CA6, HEG1, EXTL3, IL33, TNFRSF9, TMEM62, SLPI, ERLN, SON, VAMP1, PPP1R3B, ACSL6, ADAMTSL4, ALPI, RNF225, DNAAF9, MORN5, MAP3K5, SRR, LOXL4,
ENTPD5, TAPBP, TRIM54, IGFBP4, MNS1, GRHL3, UTRN, PER2, RENBP, BRDT, KCNN4, PKD1L1, MGST1, MAB21L3, AFG2B, PRELP, SNX29, STING1, TCHH, INSYN1, CHD6, PPT1, SFXN3, OAZ2, TMEM139,
BMP2K, BCL2L11, H1-2, WBP1L, LPL, MMP19, EVPL, VWA1, SOX9, ACACB, GRK5, COL23A1, CHD7, JADE2, AHNAK2, PEF1, CRELD1, MTCL2, OCLN, CCDC166, H1-6, TPCN1, INAFM1, SBK2, SLC11A1,
BAZ2A, CDKN1A, LRP4, THSD1, PRKCQ, ITGA3, RNF213, IL22RA1, PDLIM2, PAQR5, SLC41A2, ADAP1, SP3, TBC1D24, ADM2, TENM4, ACO2, RAB11FIP5, TOR4A, VPS11, ATP2A3, SLC26A6, SP100, LRP5, HRC,
PARM1, LIN52, NPC1, ALPL, KCNN1, KIAA0408, CADM4, GGT7, DIPK1B, PLEKHB2, PSCA, GGTA1, BST2, CAPN5, RTBDN, NPTX1, CHD2, CCDC159, CDC42BPG, EEF1A2, ACRBP, SH3BP2, SYNE3, ANKUB1, KCNAB3,
SYNE1, CNPPD1, OSGIN1, DIS3L2, SLCO4A1, GRAMD1B, SLC43A2, NNMT, SLC30A3, SORT1, PTPRF, MAMDC4, CD40, RAB22A, MISP, ITGB2, TFR2, PID1, KIF13B, CEBPA, ASIC1, ACKR3, KCND1, POLR3A, SIPA1L2,
SIK3, CILP, FAM114A2, C1QTNF2, SCARA3, TBCEL, MOCOS, TMC7, FCHSD1, SLC31A2, ITM2B, INTS1, NME3, UBE2H, LHFPL2, TMEM229B, SEPTIN9, MGAT4A, IGFBP5, DMXL1, GLRB, FBXO39, TMEM106A, CASTOR2, PLEK,
TUSC2, CEMIP, CXADR, DISP2, SLC2A6, BATF2, STIM1, SPTBN1, KCNH4, DCHS1, TMEM140, RTN2, SYN1, BLVRB, CYP21A2, SDS, POR, ATG9A, EPHA2, PSEN2, TWF2, DBN1, PPP1R10, CD274, LAMC1,
CBR3, LDHAL6B, BTC, PTGS1, CREG1, TEX12, EIF2AK2, CCL2, USP2, IQCF1, ENHO, ANKRD13D, CTSB, FAM221A, GCNT1, SYT11, DCST1, CEP152, IGFBP6, EGLN3, ADAMTSL5, CDK19, RNFT2, CISH, STARD3,
H2AC25, CDAN1, DST, HOGA1, ABCA7, IQGAP1, SLAMF8, ZC3H3, CTSC, CD47, GNS, ABCB9, FBLN7, ANGPTL4, INSIG2, SEMA6B, C2orf72, ZEB2, NYNRIN, CLDN4, PNPLA7, SUMF1, RDH12, DUSP18, TLCD2,
UBR4, VWF, XAF1, XDH, TTLL1, B3GNT3, ADAMTSL4-AS2, PARP12, CTSD, SSH3, MYCBP2, ATP1A1, ZBTB37, PXN, LCN2, COX7A1, SLC27A1, RNF11, DIRAS2, GLMP, CCDC9B, STYK1, STX11, DDIT3, GPRIN1,
MCTP1, CTSA, HVCN1, SNX30, DOP1B, SLC30A4, VSIG10, HK2, PSME2, C20orf173, FGFR1, ICAM5, RAB7B, EBF2, FLNA, CNOT12, SPATA33, PPARA, S100A16, TXNIP, HTRA1, PSMB8, MFSD12, TCF7L1, MGARP,
TJP2, ERN1, FAAH, KLF4, GPNMB, KLHDC1, SLC22A14, GFRA4, KRT14, BICDL1, SMAD3, C1orf56, YPEL4, POLN, ANGPT2, TSPAN11, MGST2, PEAK1, ABCC4, WNT7B, SIRPA, PLEKHO2, GRN, HTRA4, NKAIN4,
TSPAN32, TMEM72, COL4A2, AMN1, NT5E, SLC35B3, HYCC2, IGLON5, NMI, IP6K1, ABCC5, MGA, LYNX1, GSDMD, DNAH17, CNTNAP1, PRRT4, PSORS1C2, MFSD1, MAN2B1, PLPP3, NOTCH4, SLC6A9, DLK1, NIBAN2,
CBX7, EEIG1, SFT2D2, CNIH2, LAMB3, PPP1R26, NUPR1, NHSL3, TLN1, ERO1A, C3AR1, CTSH, CHPF2, GRB7, CFB, SOD3, SNRNP200, RELL2, METTL27, VGF, SQSTM1, ENPP5, ADAMTS12, PHF3, LRRC51,
TULP2, CRB2, TMEM154, TAF7L, CHST1, RTN3, PLEKHG6, AOPEP, VSIR, ATOSB, CEBPB, SCPEP1, CLDN9, YPEL1, TRIM29, PLIN4, CCDC82, CYB561, RORC, IQSEC2, SFXN4, HAGHL, CAMK2A, ITGB5, FBXL20,
INHBB, PHF1, PPP1R9B, HDAC11, SLC23A2, STAR, ARTN, HLA-DMA, PEAR1, C22orf15, LOC124904660, CMBL, ZNF112, TMEM63C, ADGRE5, AEBP1, GIPC2, ENG, NIPAL3, SEZ6L2, SH3TC1, SLC37A1, MEGF10, PSD, ELFN1,
EPS8, PIP4K2C, ATF3, IRAK2, ATP6V0A1, JUN, SPSB1, JDP2, SLC20A1, LGALS3, SV2A, CMTM4, AP3M2, COL17A1, KCNQ4, CD6, GPR137B, OGFR, UBE2L6, PTPRS, MAP7, SCLY, GLCE, MFAP2, KIF9,
SHFL, LTBP3, MKRN1, MTURN, GNB5, UPK1A, KTN1, INAVA, SURF1, DUSP22, SEMA3B, PGD, AQP1, ZFYVE27, TAP1, RAPGEF3, DENND2A, LHFPL4, SCAPER, TUFT1, CHD5, CTC1, AGRP, FAM131A, SLC41A3,
MGAT3, RELB, CLIP2, ESPNL, DYNC1H1, ABTB2, GADD45A, RTN4R, CNGB1, CHMP4C, ALDH3A1, SERPINE2, LYN, CCSER2, ACHE, F2RL3, MFSD6, NBEAL2, PAQR7, LRRC75A, SPEG, ILDR2, PGAP6, P4HTM, GPATCH3,
PRICKLE2, DISC1, PBXIP1, OR11A1, FZD4, EME2, CREB5, GNG7, DDIT4, CALR3, RNASE4, SPARCL1, PLXNA1, INSYN2A, SLC67A1, CHRD, MMP17, SARM1, HPSE, PARP9, CTSO, UAP1L1, MERTK, ABHD4, CNFN,
FN1

Decreased expression (753):
BAMBI, ZNF512B, HEATR3, ADPRH, ATPSCKMT, PTPDC1, HTRA2, EXOSC8, SAMM50, TRAF5, STK39, YDJC, C21orf91, B4GALNT4, PIGA, PPM1B, DCAF15, BORCS5, HROB, AP1S2, RXRB, BAG5, SDHAF3, MMADHC, TBCCD1,
RAD18, MTA3, DDX59, COPS4, FER1L5, TRIM2, PERP, IRX2, MRPL16, ACTC1, SCYL3, MSRB3, ANP32E, NOB1, MPPE1, CCDC122, SAP30, SRPX2, MRPS30, VARS2, RIPK2, PBK, MRI1, MYO19, WDFY1,
FKBP7, AIMP2, LYAR, BTBD2, SRSF2, NUP50, EARS2, POFUT4, PSMD10, GRWD1, IAH1, MCPH1, MIPEP, KRT7, MSL3, KCTD12, GTF2F2, SEC16B, KPTN, LSM11, OSGEP, RUFY3, ZBTB17, AGA, DBNL,
TUBE1, MEOX2, NOL4, GJA1, PPP3CC, PDGFC, ANGPTL2, DSCC1, PKMYT1, CXXC1, SF3B4, NOC2L, MARS2, AKR7A2, P4HA3, EXOSC7, SMAP2, GNE, EFNB1, RCN1, HEY2, MBOAT2, LRRC8C, CTDP1, NXPE4,
ILK, MOB3B, FZD6, WRAP53, RPSA, MAK, RPS6KA2, CYREN, PGBD5, ADAM19, ELAVL1, HASPIN, HSPB6, E2F8, CEP57L1, GPS2, ERCC6L2, NUP85, FAM217B, LARP1B, ADA, FAABTP, LYPLAL1, LFNG, NCLN,
TPRN, MTRES1, KLC2, ERI2, DARS2, POFUT3, DUSP19, NLE1, MRPS5, PDE10A, SPSB4, IRX5, PPP6R2, CHFR, BPNT1, ATP11B, MB21D2, TAF13, PRMT3, AKAP7, EN1, PDSS2, DRG1, FBL, GP1BB,
ARMC6, GTSE1, CCS, AARSD1, CCNC, GPKOW, COASY, SH3KBP1, NUDT6, KCNIP3, KIF24, NEK4, ATG3, PRR5L, KIAA1671, SMAD5, PIK3C2B, ALAD, RACGAP1, EIF2S1, CELF1, FKBP4, METTL23, PHAX, PCBP2,
NOCT, DXO, BCAR3, POGLUT2, APIP, MRM3, CDKN2C, PPP1R3D, POLR1E, FKBP5, SLC35D1, TXNDC11, KEAP1, UBA5, MTG1, PCED1A, CNN1, ZNF475, POLG, NSFL1C, UBE3C, MMP16, CDK1, BRCC3, PRODH,
NELL2, CENPU, ADAM12, NAA10, EEF1D, CSTF2, POC1B, THUMPD2, GALNT3, HLCS, TRMO, DENND1A, TAF4B, GREM1, GADD45GIP1, CRACD, DLX5, PTDSS2, RAD51D, MED14, FZD5, UCHL5, TRMT11, PEX12, TGFB3,
NAXD, DIMT1, SLC4A8, SCFD2, MAPK12, MEX3A, ACTR3, LRRC15, TPM4, METTL4, SNAPC3, HELQ, CCNH, ORC5, GTPBP10, TPM2, CYP2U1, TNFSF18, NTSR2, NEURL2, FBXL6, WASF1, HAUS7, DEPDC7, GAS2,
AATF, NEURL1B, NSA2, APTX, GALNT17, NOTUM, HPDL, RDH10, WWOX, SDF2L1, TBC1D9B, ANKS3, SPAST, WDR41, NFIX, DNAJB14, YIPF5, STC2, TELO2, DHODH, FOXG1, RHOBTB3, BNIP1, FMR1, EML1,
ACTA2, HM13, PBX3, PXK, DNAJC11, CCDC134, TUSC1, SNTA1, DDX27, SP8, GLIS1, MCAT, YWHAE, HMGB1, TDG, CDCA7L, FAM185A, TCEAL9, HMGB3, ST7, C9orf85, VIPR1, RPUSD3, FABP5, RFC4,
SSPN, ANO10, AMMECR1, CAVIN2, TSEN2, HAUS4, CBR4, SPIDR, TYSND1, RAD51C, NFYB, LIPT1, FANCL, GSTZ1, MAGI2, NUDT19, VEZT, DPP9, CAVIN4, CNN2, CDK6, VIPAS39, APOH, HOXA10, PANK1,
BZW2, TAF6, UBTF, PRMT1, MAMLD1, CACNA1C, HENMT1, TRIM45, KLHL42, HOXB7, B3GLCT, IFT43, DYM, TRIM47, FLI1, FHL2, WDR83, MMACHC, PMM2, TEX9, WRNIP1, EXO1, ZCCHC9, BCAP29, FANCF,
CRPPA, GRIK2, UMPS, MRPL19, MLLT3, CENPP, SERTAD4, BDNF, EGFLAM, DTWD1, OPN3, CCDC117, RRP1B, ATG16L2, LRP8, MAPK1IP1L, HSF1, EDN1, ETFB, HSPBAP1, SKP2, RAD52, SLC9A8, TUBG1, PTCHD4,
SH3BP5, NSUN5, TBC1D2B, SPATS2, HHIP, FAM53B, MON1B, TDP1, PIF1, TMEM119, SPG7, RSU1, MYCBP, TRMT61A, WNT5B, AFMID, MLYCD, S1PR1, METTL5, RPGRIP1L, PSMG1, C17orf75, NTMT1, UCKL1, TMEFF1,
ADCY1, CDK7, PREX1, BCDIN3D, LACTB2, RBMS3, TUBB6, H3C1, HOXD8, SPC24, MGMT, SLC38A4, MAP3K10, GMPR2, MCM9, USP45, TRA2A, NUDT14, MPV17L, FAM184B, GPAA1, TTLL10, ENY2, CHST7, KCTD10,
U2AF1L4, LMF1, YBX1, TFB1M, INPP4B, KCNG1, PRMT7, HNRNPD, TMEFF2, SUCLG2, NOL9, WDR13, LAP3, ADPGK, CYRIB, MRPL24, CMAS, SINHCAF, PARPBP, BUD23, PHF7, RPP40, PRIM1, MORF4L2, TERF2,
ADK, CENPM, ZNF827, MAB21L1, INHBA, PPA2, LNX2, RSRC1, HAS2, NARS2, THAP12, DENND4B, RFTN2, ATXN7L2, RPRD1B, HSD17B8, MPST, CEP78, NPHP4, DEPDC1B, RUNDC3B, GRHPR, TPM1, TWIST1, RPUSD2,
PTOV1, DAP, TCTN1, CENPT, LOXL1, FECH, BOP1, CEP55, USP46, POLH, ACTG2, CHAF1B, WDR77, CDCA7, GTF2E2, RRS1, DCPS, NFU1, ERP29, SEC13, TIMM21, MND1, CIRBP, GPR15, CBX5,
NPNT, ASPN, H6PD, LRRC45, ACAP3, THSD7A, FST, TNNI3K, PTBP2, SSU72, UBR7, MUS81, GASK1B, HSD17B2, INTS5, STXBP4, NMNAT3, KCNK2, SRSF6, FBXO42, RBM4, MINDY3, TMEM265, GCNT4, POC5,
XPA, APBA1, CDC25B, ESCO2, PWWP3B, KLHL12, XRCC1, BYSL, ARSB, COG6, SEPTIN5, FKBP11, GPN2, ECHDC3, RCN2, HOMER1, ASB5, VAC14, GXYLT2, TMEM260, RAB11FIP3, PDLIM7, KICS2, HYDIN, PLEKHG2,
HMGB2, SRSF1, DAPP1, CCDC71, NUP35, CATSPER3, WSCD2, FZR1, GTPBP1, HAUS1, FMO5, PYCR2, BEND3, SGPP1, INTS11, SP7, SRSF10, CAMKMT, RUSF1, ADAT1, ECI1, INPP5A, PI4KB, TFAP4, C1orf21,
PARVA, PDGFRL, IL33R, USP10, IDH3A, COMMD3, CDH18, MBNL1, MTRR, RGS4, ERCC4, FBF1, ACBD6, ENTPD6, POLD2, ANKRD46, NUAK1, DCLRE1B, PLAC8, DRD4, AVPR1A, MRPL15, NPRL3, TROAP, ZHX2,
DPH5, POLR1G, ECHDC2, CTHRC1, DHFR, ZNF251, GEMIN8, TPGS1, SAPCD2, SERBP1, EBAG9, KCNJ14, FBXL17, ZNF213, CCN2, GPATCH11, AMACR, ZIC1, NANP, EEFSEC, FSAF1, DROSHA, PDZD4, ECSIT, DNAJB11,
TMEM181, UTP11, SP4, GABPB1, TXNRD2, TGFB1I1, SEPHS1, MAPDA, PELO, SLC25A47, IRX4, WDR25, NUP42, TIAL1, IGFBP7, COX18, RNF8, NUP43, KIAA1328, TSR3, ALCAM, RCOR2, ARL2, TMSB4X, SENP5,
METTL8, ATXN7L3B, PCNX4, UFSP1, PDSS1, TMEM33, CDH3, C1QTNF3, CFL2, PARD6G, PEX6, APLN, ETV6, TADA1, SRSF4, SSR1, NUDT8, CTIF, REXO4, TAGLN, ACTG1, GCAT, MTSS2, STX18, WRAP73,
HAUS8, SNX7, SLC33A2, VPS26B, DGAT1, ARSJ, TENT4A, EEF2KMT, SLC52A2, CLEC12A, DVL3, SNX5, MYG1, MACC1, CDC16, PRDX4, DGKH, GPR176, GPHRA, GSTCD, SRSF7, PKDCC, GALNT11, CHPF, CDK10,
CSRP2, PPID, AAAS, MACROD2, FBXO5, SLC39A11, IFRD2, TUBGCP2, CUL4A, KATNAL1, TACO1, TYMS, PPM1G, MAP2K2, ALG3, CLYBL, AOC2, OSCP1, AURKB, MECR, DLX1, EIF4G3, FASLG, PHEX, RAB23,
ASTE1, FHL1, RNF215, CENPI, L3HYPDH, CD93, SLC25A4, SRL, MAPK11, IMPA1, SLCO3A1, PGLS, TRUB1, TCEAL8, WDR24, GALE, FAAP100, VRK2, RBM10, SIN3B, CTBP2, RFTN1, TTLL12, IRAK1, HDAC10,
EIF2D, G6PC3, ZNF474

Study: GSE93309
Link: https://rummageo.com/term-search?q=GSE93309
